# Newly Formed Oligodendrocyte-Enriched Genes In Mouse Cortex PMID25186741

Organism: Homo sapiens
Source: Enrichr library HDSigDB Human 2021
Set type: gene signatures collected for Huntington's disease research
Resource: https://www.hdinhd.org/

Genes (39):
- PPP2R3A (protein phosphatase 2 regulatory subunit B''alpha)
- SAMD4B (sterile alpha motif domain containing 4B)
- TMEM163 (transmembrane protein 163)
- FMNL2 (formin like 2)
- SLC12A2 (solute carrier family 12 member 2)
- CDC37L1 (cell division cycle 37 like 1, HSP90 cochaperone)
- RRAS2 (RAS related 2)
- CHN2 (chimerin 2)
- PIK3R3 (phosphoinositide-3-kinase regulatory subunit 3)
- GP1BB (glycoprotein Ib platelet subunit beta)
- FYN (FYN proto-oncogene, Src family tyrosine kinase)
- TNS3 (tensin 3)
- FRMD4A (FERM domain containing 4A)
- SHISAL1 (shisa like 1)
- CNKSR3 (CNKSR family member 3)
- MIGA1 (mitoguardin 1)
- CYFIP2 (cytoplasmic FMR1 interacting protein 2)
- ITPR2 (inositol 1,4,5-trisphosphate receptor type 2)
- ENPP6 (ectonucleotide pyrophosphatase/phosphodiesterase 6)
- MYCLP1 (MYCL pseudogene 1)
- NFASC (neurofascin)
- RAP2A (RAP2A, member of RAS oncogene family)
- KIF19 (kinesin family member 19)
- ELOVL6 (ELOVL fatty acid elongase 6)
- RNF122 (ring finger protein 122)
- MYCL (MYCL proto-oncogene, bHLH transcription factor)
- ATRN (attractin)
- SEMA5A (semaphorin 5A)
- BMP4 (bone morphogenetic protein 4)
- MICAL3 (microtubule associated monooxygenase, calponin and LIM domain containing 3)
- SSH3 (slingshot protein phosphatase 3)
- CEMIP2 (cell migration inducing hyaluronidase 2)
- TMEM108 (transmembrane protein 108)
- CDV3 (CDV3 homolog)
- GLRB (glycine receptor beta)
- UST (uronyl 2-sulfotransferase)
- STRN (striatin)
- LIMS2 (LIM zinc finger domain containing 2)
- FAM3C (FAM3 metabolism regulating signaling molecule C)

Study: PMID:25186741
